Gene list: Carbidopa (monohydrate)_SNU-1
Species: Homo sapiens
Database: Harmonizome dataset Tahoe Therapeutics Tahoe 100M Perturbation Atlas
Description: Carbidopa (monohydrate) perturbation in SNU-1 cell line (Tahoe Therapeutics)
Set type: drug perturbation
Association: gene-drug perturbation associations by differential expression of gene following drug perturbation
Measurement: gene expression by RNA-seq

Increased expression (100):
ADAM10, NFAT5, CRIM1, FLNB, DSCAM, PDE4B, RBMS3, HDAC9, RBPJ, ERO1A, ENOX1, VCL, DLG1, GOLGA4, ECT2, LPP, PRELID2, NBAS, PICALM, SCD, IMMP2L, HSPA9, IBTK, CAMTA1, ITGB1,
NUP58, RNF145, P4HA1, MLLT10, GBE1, PDE4D, CNOT6L, INPP4B, B3GALT1, KMT2E, HSP90B1, NCEH1, GARS1, SMYD3, TMEM41B, EVI5, BIRC6, PARD3, ZCCHC7, NBEA, PYGB, EGFR, NFIA, PPP2R2A, GCNT1,
ZFAND3, TBL1XR1, UBR5, XPO1, ROCK1, GSK3B, AGAP1, ANK2, MINDY2, EFNA5, PUM2, USP34, CDC73, SREBF2, ECPAS, SETD5, ZMYM2, CACNB4, BTAF1, VPS13A, TGFBR3, TMEM65, STRN3, GLS2, CCNL1,
DYRK1A, SOX6, MSI2, NCKAP1, SAMD4A, RHBDD1, PTBP2, KDM3A, ZEB1, BRWD1, ADAM9, RBM39, MED13L, EXT1, NCOR1, NF1, MED13, AKAP9, PGK1, PTK2, MBD5, CAMKMT, SBF2, ZNF292, EZR

Decreased expression (100):
- GAPDH (glyceraldehyde-3-phosphate dehydrogenase)
- PTMA (prothymosin alpha)
- TPT1 (tumor protein, translationally-controlled 1)
- RPS6 (ribosomal protein S6)
- RPS8 (ribosomal protein S8)
- RPLP1 (ribosomal protein lateral stalk subunit P1)
- HSP90AA1 (heat shock protein 90 alpha family class A member 1)
- RPL35A (ribosomal protein L35a)
- ACTG1 (actin gamma 1)
- RPL34 (ribosomal protein L34)
- BMP10 (bone morphogenetic protein 10)
- RPS19 (ribosomal protein S19)
- PKM (pyruvate kinase M1/2)
- RPL31 (ribosomal protein L31)
- RPLP2 (ribosomal protein lateral stalk subunit P2)
- TMSB10 (thymosin beta 10)
- RPL12 (ribosomal protein L12)
- RPL13A (ribosomal protein L13a)
- RPS23 (ribosomal protein S23)
- CALM2 (calmodulin 2)
- NUCKS1 (nuclear casein kinase and cyclin dependent kinase substrate 1)
- FTL (ferritin light chain)
- HSPB1 (heat shock protein family B (small) member 1)
- AHNAK (AHNAK nucleoprotein)
- RPS11 (ribosomal protein S11)
- MKI67 (marker of proliferation Ki-67)
- RPL32 (ribosomal protein L32)
- RPLP0 (ribosomal protein lateral stalk subunit P0)
- HSPA5 (heat shock protein family A (Hsp70) member 5)
- RPS27A (ribosomal protein S27a)
- RPL19 (ribosomal protein L19)
- MT2A (metallothionein 2A)
- RPL9 (ribosomal protein L9)
- ENO1 (enolase 1)
- EIF1 (eukaryotic translation initiation factor 1)
- RPL36 (ribosomal protein L36)
- HSPH1 (heat shock protein family H (Hsp110) member 1)
- RPL8 (ribosomal protein L8)
- RPS25 (ribosomal protein S25)
- NAV2 (neuron navigator 2)
- CCND1 (cyclin D1)
- JUN (Jun proto-oncogene, AP-1 transcription factor subunit)
- RPL23 (ribosomal protein L23)
- ARL4C (ARF like GTPase 4C)
- RPS3 (ribosomal protein S3)
- LOC102724023 (glutamine amidotransferase class 1 domain containing 3B)
- RPS24 (ribosomal protein S24)
- ALDH1A2 (aldehyde dehydrogenase 1 family member A2)
- PRDX2 (peroxiredoxin 2)
- RPS29 (ribosomal protein S29)
- HMGB1 (high mobility group box 1)
- RPS13 (ribosomal protein S13)
- VIM (vimentin)
- RPS14 (ribosomal protein S14)
- RPL27A (ribosomal protein L27a)
- IFI16 (interferon gamma inducible protein 16)
- HNRNPA2B1 (heterogeneous nuclear ribonucleoprotein A2/B1)
- RSL1D1 (ribosomal L1 domain containing 1)
- LOC112694756 (uncharaterized LOC112694756)
- RPS5 (ribosomal protein S5)
- HJURP (Holliday junction recognition protein)
- RPS21 (ribosomal protein S21)
- FN1 (fibronectin 1)
- S100A9 (S100 calcium binding protein A9)
- DEK (DEK proto-oncogene)
- PFN1 (profilin 1)
- HSP90AB1 (heat shock protein 90 alpha family class B member 1)
- RACK1 (receptor for activated C kinase 1)
- S100A10 (S100 calcium binding protein A10)
- RPL26 (ribosomal protein L26)
- TUBB4B (tubulin beta 4B class IVb)
- S100A4 (S100 calcium binding protein A4)
- EMP3 (epithelial membrane protein 3 (MAM blood group))
- RPL4 (ribosomal protein L4)
- RPL38 (ribosomal protein L38)
- HNRNPH1 (heterogeneous nuclear ribonucleoprotein H1)
- IFI6 (interferon alpha inducible protein 6)
- TUBB (tubulin beta class I)
- CALM1 (calmodulin 1)
- RPS27 (ribosomal protein S27)
- RPS16 (ribosomal protein S16)
- RPL28 (ribosomal protein L28)
- FUS (FUS DNA/RNA binding protein)
- RPS15 (ribosomal protein S15)
- IGF2 (insulin like growth factor 2)
- RPL7A (ribosomal protein L7a)
- MYL12B (myosin light chain 12B)
- HMGA1 (high mobility group AT-hook 1)
- RPL37A (ribosomal protein L37a)
- SMC4 (structural maintenance of chromosomes 4)
- DNAJA1 (DnaJ heat shock protein family (Hsp40) member A1)
- RPL11 (ribosomal protein L11)
- TMSB4X (thymosin beta 4 X-linked)
- IFITM3 (interferon induced transmembrane protein 3)
- TM4SF1 (transmembrane 4 L six family member 1)
- TOP2A (DNA topoisomerase II alpha)
- YWHAB (tyrosine 3-monooxygenase/tryptophan 5-monooxygenase activation protein beta)
- RPL36A (ribosomal protein L36a)
- CITED2 (Cbp/p300 interacting transactivator with ED-rich tail 2)
- S100A6 (S100 calcium binding protein A6)
